Set: Sertraline-210 mg/kg in Corn Oil-Rat-Liver-3d
Species: Rattus norvegicus
Database: Enrichr library DrugMatrix
Set type: genes differentially expressed in rat or human cells and tissues after a compound
Resource: https://ntp.niehs.nih.gov/drugmatrix/

Up-regulated or higher (297):
Selenop, Ppp2cb, Lamtor1, Hprt1, Puf60, Trappc2l, Fgf9, Msmo1, Btf3, Mtarc1, Jun, Gars1, Bola1, Nherf1, Selenbp1, Rasl10b, Cd14, CES5, Ugdh, Prdx1, Sc5d, Adi1, Kti12, Cyp1a1, Higd2a,
Cyp1a2, Psmd3, Copb2, Ppp2ca, Aifm1, Herpud1, Cyp2c11, Rpl6, Tmed9, Hrg, Psmc4, Acta2, Clu, RGD1565157, Dnajc3, Psmb7, Ndufa5, Rpl12, Ubl3, Sptlc1, Psmd6, Bkgd, Cyp2c22, Cyb5b, Gamt,
Irf1, Ppa1, Sccpdh, Ccs, LOC120102456, Usp14, Pgrmc1, Tuba1b, Rheb, Lgals8, Ppcs, Acadvl, Sod2, Selenof, Cxcl9, Hmgcs1, Pgk1, Diaph1, Ctsl, Sdcbp, Sumo3, Gpnmb, Irak1, Hmgcr, Isyna1,
Sdf2l1, Cops4, Psma5, Psme2, Abcc3, Gsr, Tmem97, Rnf139, Psma6, Acss2, Grpel1, C2, Canx, Rbis, Cmc1, Rpsa, Aox1, Acp2, Lsr, Hmgn1, Hspb8, Ddc, Chka, Tmt1a, Cyp3a9,
Cyp51, Tmed2, Ubqln1, Hikeshi, Gstt3, Tmem205, Decr1, Map2k5, Abcb6, Ppp1cb, Cyp3a18, Cyb5a, Serp1, Isca2, Mvd, Ube2l6, Insig2, Psmd9, Tubb4b, Enc1, Tnfrsf12a, Ca8, Chordc1, Sec22b, Ube2b,
Plin3, Tpsb2, Gadd45a, Hspe1, Cept1, Pef1, Rab6a, Klf6, Suclg1, Bpnt1, Smyd5, Tor1aip1, Tprg1l, Psma4, Ccl2, Sult1e1, Stbd1, RGD1561181, Tbce, Bnip3l, Bcap31, Apoa2, Eif5, Gstm1, Gsta3, UGT1A6,
Tfam, Hmox1, Pmvk, Jagn1, Cyp3a23-3a1, Shfl, Ppm1a, RGD1564906, Cpn1, Slc22a1, Rab5if, Inmt, Pold4, Psmc5, Gnai3, Gsta2, Slc22a18, Akr1d1, Sar1b, Marchf6, Rex1bd, Lcn2, Ftcd, Abcc2, Prelid1,
Mal2, Tsku, Tmem223, Nfe2l2, Pcca, Mcrip2, Cyp2c6, Snrnp25, Il1rap, Mvk, Ebp, Esd, Tmem50a, Slc3a2, Osbpl9, Rab11a, Serpina10, Ap2m1, Tmed10, Cope, Btg2, Gclc, Pdlim1, Vdac2, Idi1,
Zfp36, Spcs3, Parp16, Fdft1, Acsl3, Srxn1, Pnpla2, Timm10b, Igfbp2, Akr1a1, C5h1orf210, Cdh17, Vtn, Psmd4, Ugt2b15, Gclm, Bsg, Nsdhl, Slc39a4, Cavin3, Tcp1, Atf3, Pmpca, Pitpnb, Akr7a3,
Dus1l, Glyatl2, Me1, Tmed7, Rassf1, Gda, Hspa8, Bag3, Auh, Ppp4r3a, Psmd2, Acsl4, Slc38a2, Rps11, Psmc2, Acsm2, Ifrd1, Manba, Apoa1, Ssr2, Psmb3, Rbpms2, Rack1, Dstn, Rexo2,
Ebpl, Rdh10, Mbl1, Abcb11, Prps1, Hspa5, Psmc1, Vdac3, Plekhb1, Hadhb, Eef2, Uso1, Ndel1, Sec23b, Taldo1, Acaa1b, Cd63, Mrpl14, Urah, Fkbp11, Tmem14c, Akr1c14, Nme1, Cmbl, Gck,
Ces1c, Nr1h3, Mrpl17, Ephx1, Cyp2e1, Cidea, Timcc, Ehhadh, Psma1, Sod1, Ccdc47, Osgin1, Nqo1, Degs1, Azgp1, Creg1, P4hb, HSD3B, Pcbp1, Psmd13, Ipo7

Down-regulated or lower (303):
Arf5, Shmt2, Mgmt, Bckdhb, Mpnd, Prkd3, Fabp7, Ndufv2, Kynu, Clpx, G6pc1, Baat, Pyroxd2, Dmgdh, Sqor, Pts, Adhfe1, Ndufb10, Col18a1, Rps3a, Mat1a, Eef1b2, Arhgef19, Nlrp6, Cox7b,
Pfkfb1, Rdh7, Ccl6, Pcsk7, Hsd17b10, Rida, Pttg1ip, Atp5mc1, Chpt1, Adh1c, Ndufb8, Fasn, Rps19, Hacl1, Dnase1l3, Fabp1, Rps6, Plaat3, C4bpb, Slc66a2, Cxxc5, Pgap6, Ca5a, Gjb1, Serpina3c,
Gnpnat1, Cyp2a2, Itih3, Mrps16, Ibsp, Tst, Ccdc126, Srrm2, Sephs2, Tnfrsf9, Wbp2, Plbd2, Slc25a30, Hoga1, Txn1, Emc3, Acat1, Copz1, Mrpl41, Rbp1, Spp2, Cisd3, Nit2, Avpr1a, Fetub,
Srd5a1, Mtarc2, Csad, Mpc1, Psmg1, Usp3, Ndufb7, C3, Atp5f1c, A2m, Mdh2, Csrp1, Stmp1, Rpl39, Serpina3m, Rpl29, Hsbp1, Nit1, Ppp1r3c, Cela1, Cul3, Atp5f1a, Abcc6, Selenow, Pon1,
Mgat3, Carhsp1, Atp5mf, Sub1, Fbp1, Atp5mc3, F10, Aldh6a1, Gbe1, Apcs, Bach1, Serpina3n, Lrpap1, Amfr, Hp, Cdo1, Upb1, Khk, Optn, Pigr, Asic3, Apoa5, Cyp4f6, Sdc2, Fth1,
Pgam1, Aadac, Rarres2, Smad5, Cideb, Nr1h4, Tmem150a, Clp1, Nrep, Atp5po, Mrps5, Lypla1, Pxmp2, Ltbp4, Gls2, Hsd17b6, Zfand6, Gc, Acadl, Sparc, Apoc1, Tspan12, Rpl23, Acly, Cpq,
SULT1C1, Lipc, Mrps35, Pdia5, Ndufb5, Plpp3, Cd302, Hal, Sdhb, Cyp7a1, Timm10, Pklr, Gldc, Wfdc2, Aadat, Alb, Lrp1, Ndufa3, Tsc22d1, Stard10, Hao2, Retsat, Fmo1, Aspg, Abhd14b,
Sert1, Ldhal1, Myh9, Tram1, Mpp1, Cfi, Dgat2, Col4a1, Mcee, Ldha, Hsd3b7, Vps51, Rnase4, Grhpr, Tpt1, Mat2b, Cdip1, Echs1, Cpb2, Glul, Hsd17b2, Pfdn5, Serpind1, Rps8, Ptgis,
Rpl10a, Macrod1, Gnmt, Acadm, Rpl35a, Phb2, Cth, Prodh1, Popdc2, Plg, Slc25a25, Stac3, Fah, Slpi, Pccb, Igfbp3, RGD1565889, Smim14, Sult1a1, Ccdc80, Nme2, Slc38a3, Atp5mc2, Gk, Tmbim6,
Ctdsp1, Acox2, Itih4, Steap3, Pc, Acad8, Mgst1, Uqcrh, Msrb1, Etfb, Fahd2a, Prodh2, Dcxr, Otc, Gne, Rps17, As3mt, Ugp2, Cdc50a, Cxcl12, Pah, Hmga2, Acsl1, Nlgn2, Tacr1,
Prph, Alad, Rmnd5a, Rcl1, Luc7l2, Lcat, Rnls, Sult2a1, Mif, Ephx2, Abca8a, Mgat4b, Rpl32, S100a16, Serping1, Cox5a, Tpcn1, Arap1, Fgb, Hadh, Serpina11, Ndufs7, Slc2a2, Fads2, Rab29,
Cops9, Swi5, Slc37a4, Fcna, Tm4sf4, C9, Ang, Pck1, Acaa2, Zfp36l1, Eci3, Ndufs2, Prdx4, Pemt, Ca3, Oaf, Dpyd, Perp, Chst10, Echdc2, Slc10a1, Cdh1, Slco2b1, LOC120101643, Wbp1l,
Abat, F5, Kmo
